Organism: Homo sapiens
Source: Enrichr library LINCS L1000 Chem Pert
Set type: genes differentially expressed after treatment with a drug or compound
Resource: https://clue.io/

Up-regulated or higher (166):
PYGL, VAT1, PTN, VWA5A, COL7A1, LIMK2, SOX2, SST, NFKBIA, CYBA, TSPAN1, HMG20B, CP, RARRES1, ZNF580, TMEM135, ATP9A, ACKR3, H1-2, LCN2, PTGS1, SHTN1, PECR, EFNA1, PJA2,
PLA2G2A, CFB, PRAF2, MYLK, RETREG1, PLD3, PLSCR3, ALDH1A2, H2BC12, COX8A, GABARAP, LTBP3, C1R, MATN2, MARCKSL1, MAN2B1, ABCA1, MVP, MEF2C, CAP2, PNMA1, IRF9, MAGED2, IFITM1, HIGD2A,
WFDC2, S100A4, ITPRID2, CCNG2, COPS7A, ATF3, H2BC5, TAX1BP3, ERBB3, RARRES2, NHERF1, PAPSS1, RAMP1, TIMM22, PLAAT4, HMOX1, TPP1, MEIS1, FXYD3, OLFML2A, NIPSNAP1, HLA-E, MXI1, MYL6B, ARHGEF3,
H1-0, GSTT1, SCAND1, GUSBP3, OSR2, HCFC1R1, IGFBP6, H2BC12L, RTP4, GSTA4, NNT, MLF2, XIST, CELF2, EMP3, RNASE1, SELENOP, SLC6A8, ALDH1A1, DDB2, MTMR11, VPS28, PLAGL1, WFDC1, SERPINB9,
NUPR1, OPTN, CAMLG, GPX1, SCRG1, H2AC6, SOX4, LRP10, ERBB2, ST6GALNAC2, MAF, SULT1A1, SELENBP1, SYT17, TRIM22, WDTC1, CCL2, UCP2, SLC67A1, CFI, BSCL2, SLC25A1, AHNAK, PBXIP1, DUSP1,
CD163, COLEC12, PEG3, LY96, JUND, GPX3, DUSP22, SSPN, TMT1A, ELP1, ANXA4, WNT5A, SHC1, FOXO4, GPX4, DHRS1, HOXA10, H1-10, METRN, CLCN3, WDR45, EGFL6, LXN, REEP1, MSRB2,
COL15A1, SPATA20, RNASET2, CRYAB, WNT4, TAF10, CLDN10, GNAS, ABLIM1, ORAI3, MINDY1, ATP1B1, LMBRD1, TXNIP, DAPK1, NME3

Down-regulated or lower (130):
- EIF1AX (eukaryotic translation initiation factor 1A X-linked)
- PNP (purine nucleoside phosphorylase)
- FGFR1 (fibroblast growth factor receptor 1)
- TRA2B (transformer 2 beta homolog)
- CCNA2 (cyclin A2)
- BTG3 (BTG anti-proliferation factor 3)
- DTL (denticleless E3 ubiquitin protein ligase adapter)
- BCAT1 (branched chain amino acid transaminase 1)
- PBK (PDZ binding kinase)
- NUSAP1 (nucleolar and spindle associated protein 1)
- MTCL1 (microtubule crosslinking factor 1)
- COTL1 (coactosin like F-actin binding protein 1)
- TOP2A (DNA topoisomerase II alpha)
- BIRC5 (baculoviral IAP repeat containing 5)
- TPM4 (tropomyosin 4)
- MICAL2 (microtubule associated monooxygenase, calponin and LIM domain containing 2)
- SYNCRIP (synaptotagmin binding cytoplasmic RNA interacting protein)
- NUP58 (nucleoporin 58)
- IARS1 (isoleucyl-tRNA synthetase 1)
- IER3 (immediate early response 3)
- ANPEP (alanyl aminopeptidase, membrane)
- TUBG1 (tubulin gamma 1)
- TMPO (thymopoietin)
- CHORDC1 (cysteine and histidine rich domain containing 1)
- SMCO4 (single-pass membrane protein with coiled-coil domains 4)
- MCM4 (minichromosome maintenance complex component 4)
- FOSL1 (FOS like 1, AP-1 transcription factor subunit)
- KPNA2 (karyopherin subunit alpha 2)
- PHLDA1 (pleckstrin homology like domain family A member 1)
- ENPP2 (ectonucleotide pyrophosphatase/phosphodiesterase 2)
- AGTR1 (angiotensin II receptor type 1)
- GCH1 (GTP cyclohydrolase 1)
- SNRPA1 (small nuclear ribonucleoprotein polypeptide A')
- IGL (immunoglobulin lambda locus)
- STK17A (serine/threonine kinase 17a)
- CDK1 (cyclin dependent kinase 1)
- PPARG (peroxisome proliferator activated receptor gamma)
- PRPF4 (pre-mRNA splicing tri-snRNP complex factor PRPF4)
- CXCL1 (C-X-C motif chemokine ligand 1)
- NBL1 (NBL1, DAN family BMP antagonist)
- SLC39A8 (solute carrier family 39 member 8)
- TFRC (transferrin receptor)
- MNDA (myeloid cell nuclear differentiation antigen)
- S100A9 (S100 calcium binding protein A9)
- SLBP (stem-loop histone mRNA binding protein)
- AK4 (adenylate kinase 4)
- HMGA2 (high mobility group AT-hook 2)
- CXCL8 (C-X-C motif chemokine ligand 8)
- HSPH1 (heat shock protein family H (Hsp110) member 1)
- DSCC1 (DNA replication and sister chromatid cohesion 1)
- TAF1D (TATA-box binding protein associated factor, RNA polymerase I subunit D)
- BCL2A1 (BCL2 related protein A1)
- SPRY2 (sprouty RTK signaling antagonist 2)
- INHBA (inhibin subunit beta A)
- ID3 (inhibitor of DNA binding 3)
- NETO2 (neuropilin and tolloid like 2)
- SRSF2 (serine and arginine rich splicing factor 2)
- PPAT (phosphoribosyl pyrophosphate amidotransferase)
- SNRPG (small nuclear ribonucleoprotein polypeptide G)
- ENC1 (ectodermal-neural cortex 1)
- JCHAIN (joining chain of multimeric IgA and IgM)
- DEK (DEK proto-oncogene)
- TMEM97 (transmembrane protein 97)
- AREG (amphiregulin)
- HBEGF (heparin binding EGF like growth factor)
- BAZ1A (bromodomain adjacent to zinc finger domain 1A)
- SPRR3 (small proline rich protein 3)
- ITGB5 (integrin subunit beta 5)
- ANP32E (acidic nuclear phosphoprotein 32 family member E)
- GRWD1 (glutamate rich WD repeat containing 1)
- POLE2 (DNA polymerase epsilon 2, accessory subunit)
- JMJD6 (jumonji domain containing 6, arginine demethylase and lysine hydroxylase)
- HSPA8 (heat shock protein family A (Hsp70) member 8)
- NT5E (5'-nucleotidase ecto)
- NEBL (nebulette)
- SLCO4A1 (solute carrier organic anion transporter family member 4A1)
- CKS2 (CDC28 protein kinase regulatory subunit 2)
- MAD2L1 (mitotic arrest deficient 2 like 1)
- UPP1 (uridine phosphorylase 1)
- NFIB (nuclear factor I B)
- MAFF (MAF bZIP transcription factor F)
- CEMIP2 (cell migration inducing hyaluronidase 2)
- HMGB1 (high mobility group box 1)
- NR4A2 (nuclear receptor subfamily 4 group A member 2)
- CTPS1 (CTP synthase 1)
- EIF4EBP1 (eukaryotic translation initiation factor 4E binding protein 1)
- FN1 (fibronectin 1)
- ALDH1A3 (aldehyde dehydrogenase 1 family member A3)
- HSPD1 (heat shock protein family D (Hsp60) member 1)
- TFPI2 (tissue factor pathway inhibitor 2)
- RAN (RAN, member RAS oncogene family)
- CCND1 (cyclin D1)
- UTP14A (UTP14A small subunit processome component)
- PLK1 (polo like kinase 1)
- MYO1B (myosin IB)
- MYBL2 (MYB proto-oncogene like 2)
- HSP90AA1 (heat shock protein 90 alpha family class A member 1)
- FABP5 (fatty acid binding protein 5)
- EREG (epiregulin)
- EPHA2 (EPH receptor A2)
- GINS2 (GINS complex subunit 2)
- RFC3 (replication factor C subunit 3)
- GEM (GTP binding protein overexpressed in skeletal muscle)
- DUSP6 (dual specificity phosphatase 6)
- PLAUR (plasminogen activator, urokinase receptor)
- BAG3 (BAG cochaperone 3)
- RRM2 (ribonucleotide reductase regulatory subunit M2)
- RRM1 (ribonucleotide reductase catalytic subunit M1)
- CD24 (CD24 molecule)
- PHLDA2 (pleckstrin homology like domain family A member 2)
- UBE2C (ubiquitin conjugating enzyme E2 C)
- DUSP4 (dual specificity phosphatase 4)
- DUSP2 (dual specificity phosphatase 2)
- TCL1A (TCL1 family AKT coactivator A)
- MXRA7 (matrix remodeling associated 7)
- GLS (glutaminase)
- DKK1 (dickkopf Wnt signaling pathway inhibitor 1)
- MTHFD2 (methylenetetrahydrofolate dehydrogenase (NADP+ dependent) 2, methenyltetrahydrofolate cyclohydrolase)
- IGHM (immunoglobulin heavy constant mu)
- TUBA4A (tubulin alpha 4a)
- SLC20A1 (solute carrier family 20 member 1)
- CDC20 (cell division cycle 20)
- CST7 (cystatin F)
- TLR4 (toll like receptor 4)
- GABBR2 (gamma-aminobutyric acid type B receptor subunit 2)
- PAICS (phosphoribosylaminoimidazole carboxylase and phosphoribosylaminoimidazolesuccinocarboxamide synthase)
- EFHD2 (EF-hand domain family member D2)
- YKT6 (YKT6 vesicular SNARE protein)
- GNG11 (G protein subunit gamma 11)
- FABP4 (fatty acid binding protein 4)

Gene set: LJP009 A375 24H-PD-0325901-3.33
